Organism: Homo sapiens
Source: Enrichr library Old CMAP
Set type: genes differentially expressed after treatment with a drug or compound
Resource: http://www.broadinstitute.org/cmap/

Up-regulated or higher (100):
ADH1B, ADORA1, ALOXE3, ANKRD2, AP4S1, AQP3, ARHGEF10, ATXN3, BTF3P11, C1QB, C4BPA, C8A, CD3D, CD6, CDC42BPA, CHRNB2, CLCA1, COL11A1, COL2A1, CXCL8, CYP46A1, DDX28, DNAI4, DSC3, DUSP10,
FLJ11292, FUT7, GNA15, GNRHR, HLCS, HPGD, ICOSLG, IGLJ3, INPP4A, ITGA2B, KANSL1L, KCND3, KCNJ8, KIR2DS1, KLF8, MAP2K7, MAP4K2, MAPK8IP3, MAPT, MARK4, MBD2, MEF2D, MSX2, MYL4, MYOZ1,
NCAM1, NOVA2, NTF3, NTRK3, NUP214, OR1D2, PAPPA, PCDH11X, PIGC, PKD1L1-AS1, PLXNB3, PRB3, PRKACA, PTGIS, RAB3GAP2, RARA, RB1, RIMS3, RNF125, RNF126P1, S100A7, SERHL2, SETBP1, SIRPG, SKAP1,
SLC7A8, SLCO2A1, SPOCK2, SPRR1B, SRCAP, SRGAP3, SSX1, SYT13, TBR1, TCIM, TGFBR1, THOC5, THPO, TMBIM1, TNFRSF10C, TNFRSF13B, TOP3A, TTPA, TUBG2, UNC13A, VN1R1, VPS13A, VSNL1, XRCC4, ZNF304

Down-regulated or lower (100):
ABCB9, ACTL8, ADGRE5, AGMAT, ALKBH4, AMT, ARSB, ATP13A2, B9D2, CAMK1, CCDC170, CD8A, CHST8, CLBA1, CLDN1, CLEC7A, CTDP1, CUZD1, DDX31, DEF6, DGAT1, DMTN, DPY19L1P1, EGFL7, ERN2,
ETNK2, FAAP24, FAM110B, FAM204A, FGL1, FILIP1L, FKBP10, GDAP1, GLI3, GSTCD, H1-3, HERC3, HERC5, HIRA, HMOX1, IFI6, IGFBP6, JHY, LIN7A, LINC03124, LOC390998, LOC80054, MACO1, MAP3K8, MMRN2,
MRPS18C, MXD3, NCALD, NEUROD4, NME5, NOS1AP, PACS1, PARP16, PER3, PIM2, PLA2G4C, PMCH, POLL, PRMT7, RAD54L2, RAI2, RPA4, RSPH14, RTL10, RUNDC3B, S100A2, SAYSD1, SCGB2A2, SELL, SERGEF,
SLC47A1, SLC68A1, SMR3A, SPATA2L, STAG3L4, STK16, SULT1B1, TBX19, THNSL2, TMEM242, TNKS2, TRAF6, TRIM25, TRMT9B, TSPAN1, TUT1, TXNIP, UNC119, WARS2, ZNF268, ZNF33B, ZNF35, ZNF551, ZNF787, ZNF862

Gene set: phenformin-4747
